Gene set: Valdecoxib_HepG2/C3A
Species: Homo sapiens
Database: Harmonizome dataset Tahoe Therapeutics Tahoe 100M Perturbation Atlas
Description: Valdecoxib perturbation in HepG2/C3A cell line (Tahoe Therapeutics)
Set type: drug perturbation
Association: gene-drug perturbation associations by differential expression of gene following drug perturbation
Measurement: gene expression by RNA-seq

Increased expression (100):
- SERPINA1 (serpin family A member 1)
- SERPINE1 (serpin family E member 1)
- APOB (apolipoprotein B)
- ERRFI1 (ERBB receptor feedback inhibitor 1)
- SERPINA3 (serpin family A member 3)
- PABPC1 (poly(A) binding protein cytoplasmic 1)
- MT2A (metallothionein 2A)
- HSP90AB1 (heat shock protein 90 alpha family class B member 1)
- GPAM (glycerol-3-phosphate acyltransferase, mitochondrial)
- DSPP (dentin sialophosphoprotein)
- RPS6 (ribosomal protein S6)
- PLOD2 (procollagen-lysine,2-oxoglutarate 5-dioxygenase 2)
- RALGAPA2 (Ral GTPase activating protein catalytic subunit alpha 2)
- AFDN (afadin, adherens junction formation factor)
- ELL2 (elongation factor for RNA polymerase II 2)
- CCL20 (C-C motif chemokine ligand 20)
- ENO1 (enolase 1)
- APLP2 (amyloid beta precursor like protein 2)
- FNDC3B (fibronectin type III domain containing 3B)
- NPM1 (nucleophosmin 1)
- VPS54 (VPS54 subunit of GARP complex)
- FBF1 (Fas binding factor 1)
- GOLGA4 (golgin A4)
- JMJD1C (jumonji domain containing 1C)
- ARHGAP9 (Rho GTPase activating protein 9)
- LCOR (ligand dependent nuclear receptor corepressor)
- ACSL4 (acyl-CoA synthetase long chain family member 4)
- KIF5B (kinesin family member 5B)
- PCBP2 (poly(rC) binding protein 2)
- RBM25 (RNA binding motif protein 25)
- DSCAM (DS cell adhesion molecule)
- TF (transferrin)
- GPC3 (glypican 3)
- MATR3 (matrin 3)
- LRRTM4 (leucine rich repeat transmembrane neuronal 4)
- MAP4K4 (mitogen-activated protein kinase kinase kinase kinase 4)
- FN1 (fibronectin 1)
- LDHA (lactate dehydrogenase A)
- APOA2 (apolipoprotein A2)
- SLC38A2 (solute carrier family 38 member 2)
- ITIH2 (inter-alpha-trypsin inhibitor heavy chain 2)
- HSP90B1 (heat shock protein 90 beta family member 1)
- TAX1BP1 (Tax1 binding protein 1)
- MAN1A1 (mannosidase alpha class 1A member 1)
- FTL (ferritin light chain)
- EIF3A (eukaryotic translation initiation factor 3 subunit A)
- ABCA5 (ATP binding cassette subfamily A member 5)
- DOCK4 (dedicator of cytokinesis 4)
- TIMP1 (TIMP metallopeptidase inhibitor 1)
- HSPD1 (heat shock protein family D (Hsp60) member 1)
- TRIM26 (tripartite motif containing 26)
- CEMIP2 (cell migration inducing hyaluronidase 2)
- HIF1A (hypoxia inducible factor 1 subunit alpha)
- SESTD1 (SEC14 and spectrin domain containing 1)
- RPL11 (ribosomal protein L11)
- ACTR3 (actin related protein 3)
- MALT1 (MALT1 paracaspase)
- PSME4 (proteasome activator subunit 4)
- PCM1 (pericentriolar material 1)
- YBX1 (Y-box binding protein 1)
- CPE (carboxypeptidase E)
- FOXO1 (forkhead box O1)
- DDIT4 (DNA damage inducible transcript 4)
- RPS12 (ribosomal protein S12)
- SLC6A14 (solute carrier family 6 member 14)
- UACA (uveal autoantigen with coiled-coil domains and ankyrin repeats)
- EML4 (EMAP like 4)
- C3 (complement C3)
- TOP1 (DNA topoisomerase I)
- PRAG1 (PEAK1 related, kinase-activating pseudokinase 1)
- INSIG2 (insulin induced gene 2)
- SOS1 (SOS Ras/Rac guanine nucleotide exchange factor 1)
- PTBP3 (polypyrimidine tract binding protein 3)
- MDM2 (MDM2 proto-oncogene)
- B2M (beta-2-microglobulin)
- ARFGEF2 (ARF guanine nucleotide exchange factor 2)
- ITPR2 (inositol 1,4,5-trisphosphate receptor type 2)
- MBNL3 (muscleblind like splicing regulator 3)
- HSP90AA1 (heat shock protein 90 alpha family class A member 1)
- SET (SET nuclear proto-oncogene)
- NUCKS1 (nuclear casein kinase and cyclin dependent kinase substrate 1)
- ITGB1 (integrin subunit beta 1)
- CFB (complement factor B)
- KDM7A (lysine demethylase 7A)
- RPL31 (ribosomal protein L31)
- ABCA1 (ATP binding cassette subfamily A member 1)
- ADGRG6 (adhesion G protein-coupled receptor G6)
- FAT1 (FAT atypical cadherin 1)
- A2M (alpha-2-macroglobulin)
- PTPN12 (protein tyrosine phosphatase non-receptor type 12)
- NIPBL (NIPBL cohesin loading factor)
- VMP1 (vacuole membrane protein 1)
- RTN4 (reticulon 4)
- IGF2BP2 (insulin like growth factor 2 mRNA binding protein 2)
- RAD23B (RAD23 nucleotide excision repair protein B)
- HNRNPA1 (heterogeneous nuclear ribonucleoprotein A1)
- RPLP1 (ribosomal protein lateral stalk subunit P1)
- EEF2 (eukaryotic translation elongation factor 2)
- SRRM1 (serine and arginine repetitive matrix 1)
- NCKAP1 (NCK associated protein 1)

Decreased expression (100):
IGF2, AKAP12, GPC6, EHBP1, ASPH, GMDS, ATXN1, NPAS2, FRMD5, TPT1, MAML2, INTS6, MAGI2, RNF213, CP, GK, EXT1, RERE, RIGI, NDRG1, ATP10A, LPP, GBE1, HPCAL1, FMNL2,
AGAP1, ARIH1, CHST15, ZHX2, DTNA, GNAS, DNAH17, TRIO, ROBO1, PITPNC1, STAT1, SAMD4A, HSPA5, GNB1, HSPH1, SLC9A1, PEG3, AGO2, LARGE1, ENKUR, PRKCA, ABTB2, MTHFD1L, SUPT3H, ALDH1A2,
PARD3, HDAC4, DNAJB1, DNAH5, TMSB10, GRB10, COL27A1, SPSB1, MSI2, EIF4G3, RAD51B, SP100, SCN9A, NABP1, RALY, SLC16A3, SHANK2, PTPRN2, RBBP6, KDM4B, TNFSF14, IGF1R, FARP1, SOX5, PLSCR1,
DHRS3, HIVEP2, PLXDC2, ZBTB20, PTPRK, ERN1, DDX5, STK17A, FAM107B, KLF6, ZSWIM6, PFKFB4, GLIPR1, FLNB, SEPTIN9, RPS24, LARP4B, MKLN1, DCBLD2, CTSB, SPATA13, TIMP2, ATF7IP2, DISC1, ANKRD10
